BRD-A57957888_N-Acetyl-DL-homocysteine Thiolactone_MCF7_6.0_h_10.0_um
Homo sapiens, Harmonizome dataset LINCS L1000 CMAP Signatures of Differentially Expressed Genes for Small Molecules

Set type: small molecule perturbation
Association: gene-small molecule associations by differential expression of gene following small molecule perturbation
Measurement: gene expression by L1000 assay

Increased expression (40):
- 1060P11.3
- ABAT (4-aminobutyrate aminotransferase)
- ACKR3 (atypical chemokine receptor 3)
- AUTS2 (activator of transcription and developmental regulator AUTS2)
- BPHL (biphenyl hydrolase like)
- CPE (carboxypeptidase E)
- DAAM1 (dishevelled associated activator of morphogenesis 1)
- FGL2 (fibrinogen like 2)
- FOLR1 (folate receptor alpha)
- GBP1 (guanylate binding protein 1)
- GCLC (glutamate-cysteine ligase catalytic subunit)
- GET1 (guided entry of tail-anchored proteins factor 1)
- GPX2 (glutathione peroxidase 2)
- GRIA2 (glutamate ionotropic receptor AMPA type subunit 2)
- GTPBP8 (GTP binding protein 8)
- KCTD12 (potassium channel tetramerization domain containing 12)
- MARCHF6 (membrane associated ring-CH-type finger 6)
- MMP12 (matrix metallopeptidase 12)
- MPPED2 (metallophosphoesterase domain containing 2)
- NES (nestin)
- NNT (nicotinamide nucleotide transhydrogenase)
- PECAM1 (platelet and endothelial cell adhesion molecule 1)
- PITX2 (paired like homeodomain 2)
- PLBD1 (phospholipase B domain containing 1)
- PTGER4 (prostaglandin E receptor 4)
- RGS5 (regulator of G protein signaling 5)
- SDC2 (syndecan 2)
- SFRP1 (secreted frizzled related protein 1)
- SHOX2 (SHOX homeobox 2)
- SLC2A10 (solute carrier family 2 member 10)
- ST18 (ST18 C2H2C-type zinc finger transcription factor)
- STUB1 (STIP1 homology and U-box containing protein 1)
- TFF1 (trefoil factor 1)
- TMEM176B (transmembrane protein 176B)
- TMEM267 (transmembrane protein 267)
- TNFRSF21 (TNF receptor superfamily member 21)
- TNIP1 (TNFAIP3 interacting protein 1)
- TPBG (trophoblast glycoprotein)
- VEGFA (vascular endothelial growth factor A)
- ZBTB20 (zinc finger and BTB domain containing 20)

Decreased expression (40):
- ABCA8 (ATP binding cassette subfamily A member 8)
- ADH1B (alcohol dehydrogenase 1B (class I), beta polypeptide)
- ANK3 (ankyrin 3)
- APOD (apolipoprotein D)
- BHLHE41 (basic helix-loop-helix family member e41)
- C1orf115 (chromosome 1 open reading frame 115)
- CHRDL1 (chordin like 1)
- CKS2 (CDC28 protein kinase regulatory subunit 2)
- COL10A1 (collagen type X alpha 1 chain)
- CXADR (CXADR cell adhesion molecule)
- CXCL12 (C-X-C motif chemokine ligand 12)
- DHCR24 (24-dehydrocholesterol reductase)
- FOXO4 (forkhead box O4)
- GHR (growth hormone receptor)
- HOXC6 (homeobox C6)
- IARS2 (isoleucyl-tRNA synthetase 2, mitochondrial)
- IDI1 (isopentenyl-diphosphate delta isomerase 1)
- MAF (MAF bZIP transcription factor)
- MAOB (monoamine oxidase B)
- PDGFC (platelet derived growth factor C)
- PIP4K2B (phosphatidylinositol-5-phosphate 4-kinase type 2 beta)
- PLAAT3 (phospholipase A and acyltransferase 3)
- PLTP (phospholipid transfer protein)
- PRKACB (protein kinase cAMP-activated catalytic subunit beta)
- PROS1 (protein S)
- PRPS2 (phosphoribosyl pyrophosphate synthetase 2)
- PSPH (phosphoserine phosphatase)
- QDPR (quinoid dihydropteridine reductase)
- RPL38 (ribosomal protein L38)
- SCD (stearoyl-CoA desaturase)
- SERPINA3 (serpin family A member 3)
- SPINT2 (serine peptidase inhibitor, Kunitz type 2)
- SQLE (squalene epoxidase)
- SRPX (sushi repeat containing protein X-linked)
- STXBP2 (syntaxin binding protein 2)
- TCN1 (transcobalamin 1)
- TRIM14 (tripartite motif containing 14)
- TXLNA (taxilin alpha)
- WIPF2 (WAS/WASL interacting protein family member 2)
- YME1L1 (YME1 like 1 ATPase)
